Silenced gene: ZNRD2
Species: Homo sapiens
Database: CM4AI KOLF21J CRISPRi Gene Perturbation Atlas, Harmonizome

Up-regulated genes (284):
SLC17A6, THSD4, TNFSF4, TXLNB, APOBEC3H, UBN2, FCER2, OR1L6, SCT, FGF9, DRD1, ANKRD33, LHX2, PIH1D2, RGS11, MUC5B, ACVR2B, GJB3, FCRL5, RNF8, GOSR1, NPIPA2, SQOR, MEPE, GRIN1,
MR1, SSH2, DAO, PSMC6, ADGRG3, ZDHHC6, IL10RB, BEST2, GABRR1, SP140, PRH2, MSMP, SLC17A7, NGB, PODN, TRPV3, GC, BRINP2, TMEM121, MUSK, CLC, SPEF2, ZIC4, BMP8B, ZC3H11B,
TSSK4, PPEF2, MSL1, CCDC42, SPAAR, SHISA5, FAM3C, NKX3-2, AQP3, AGBL4, NOD2, MYBPHL, NAP1L5, FLACC1, ADAM20, HEPHL1, PDE1B, GCNT3, MAPK11, C6orf163, VWA3A, ECEL1, LCNL1, DISP2, FCAR,
FMO2, NALCN, SLC3A1, ANKRD65, NDNF, TMEM65, LOC122539214, TMPRSS11A, REC114, FXYD3, CEBPA, PNOC, THBD, CA2, CLEC5A, CDH10, HAS1, OIT3, C1orf116, LHX6, ZNF446, BRICD5, LGSN, OXGR1, MTNR1A,
ITGA10, POU4F1, FYB2, POLN, SCNN1B, CLXN, MXRA5, FBXL22, NPPC, SLC22A15, SMAD9, SLC22A14, RBAK, LIPJ, SELL, ZNF99, CHRM1, BPIFC, FZD1, WDPCP, SLC9D1, POLR1G, NARS2, RAMACL, GPX6,
IRGM, ZNF438, TF, EPHA3, SUN3, GPR142, IRAG2, MMP27, MYL10, EXD1, NR1I3, LSM11, PCP4L1, KCNK16, NR1I2, PCDH7, TMPRSS5, TRIM72, EEF2, TIMP3, TMC3, HES7, ARHGEF33, TAS2R5, NLRC4,
NMUR1, FCRLB, PDCD6IP, PDE7B, ERICH4, CCR8, UPB1, FUT5, COA7, PMF1, GARIN2, C7orf57, RASA4B, ANO2, TCAF2, HUS1B, GOLT1B, LOC124906892, PARM1, EPCIP, ZNF845, OVCH1, H3C14, SNAP23, SH3TC2,
SDSL, CSF1, CD79A, UPK3B, KIF21A, PTH1R, ZNF222, GPR26, IL9R, CFAP157, DSE, CHCT1, TMEM255A, WDFY4, MYT1L, TMEM86B, CARD6, ENTPD3, CD5, NLGN4X, GAPDHS, SLC5A8, CLNK, ORM2, RADX,
SHISA7, CD160, TNFRSF14, PFKFB1, RNF40, NAGPA, SUCLG2, LEP, ZNF416, RANBP3L, TMEM86A, TERF1, INHA, C1orf146, CAGE1, NIPAL4, SLC38A4, VIPR2, EFCC1, EDNRB, GFI1B, ISL1, SNCG, ADAT3, SVBP,
GOLGA6A, NFE2, SERPINB3, GABRR2, CD69, IFI16, NPIPA6, CCNI2, STAB1, LAT, CFAP61, IL17D, ARSL, SREK1IP1, ASPG, STX11, VAV1, SULF2, PON1, CFAP97D2, TIMD4, HRH4, C1QL4, GRIA2, LMOD2,
DNAAF3, FYB1, NLRP10, ERBB2, ZNF566, POM121L2, RGL4, GNRHR, SEL1L, RTKN, RBBP8NL, PRKACG, IRX1, G0S2, EFCAB11, PLN, H4C5, PLPP1, SHOX2, FAM167A, ELAVL4, RTN4RL1, NAT16, PDZRN4, ARAP3,
NRSN1, CRLF2, RALY, ACKR1, ELF4, GPR35, CLEC20A, INSRR, FAM228A
